Organism: Homo sapiens
Source: Enrichr library LINCS L1000 Chem Pert
Set type: genes differentially expressed after treatment with a drug or compound
Resource: https://clue.io/

Up-regulated or higher (101):
- CRYAB (crystallin alpha B)
- EPHX1 (epoxide hydrolase 1)
- ITGAV (integrin subunit alpha V)
- ID2 (inhibitor of DNA binding 2)
- BEX3 (brain expressed X-linked 3)
- SLC25A4 (solute carrier family 25 member 4)
- GBP2 (guanylate binding protein 2)
- SULT1A1 (sulfotransferase family 1A member 1)
- VLDLR (very low density lipoprotein receptor)
- ME1 (malic enzyme 1)
- ATP1B1 (ATPase Na+/K+ transporting subunit beta 1)
- ROBO1 (roundabout guidance receptor 1)
- ANXA1 (annexin A1)
- CSRP2 (cysteine and glycine rich protein 2)
- LEPR (leptin receptor)
- ARID5B (AT-rich interaction domain 5B)
- IL32 (interleukin 32)
- STOM (stomatin)
- SULT1A2 (sulfotransferase family 1A member 2)
- CEACAM6 (CEA cell adhesion molecule 6)
- VAT1 (vesicle amine transport 1)
- CEACAM5 (CEA cell adhesion molecule 5)
- VCAM1 (vascular cell adhesion molecule 1)
- MSMO1 (methylsterol monooxygenase 1)
- TTC39A (tetratricopeptide repeat domain 39A)
- CEBPD (CCAAT enhancer binding protein delta)
- TENT5A (terminal nucleotidyltransferase 5A)
- CD59 (CD59 molecule (CD59 blood group))
- TOX3 (TOX high mobility group box family member 3)
- DSTN (destrin, actin depolymerizing factor)
- TFF3 (trefoil factor 3)
- FAM162A (family with sequence similarity 162 member A)
- TSC22D3 (TSC22 domain family member 3)
- YPEL5 (yippee like 5)
- CST3 (cystatin C)
- ITM2C (integral membrane protein 2C)
- APOC1 (apolipoprotein C1)
- STK26 (serine/threonine kinase 26)
- JUNB (JunB proto-oncogene, AP-1 transcription factor subunit)
- IGKC (immunoglobulin kappa constant)
- PHKA1 (phosphorylase kinase regulatory subunit alpha 1)
- S100A14 (S100 calcium binding protein A14)
- DCN (decorin)
- DUSP22 (dual specificity phosphatase 22)
- GSN (gelsolin)
- RNF144A (ring finger protein 144A)
- GPX3 (glutathione peroxidase 3)
- IFI27 (interferon alpha inducible protein 27)
- PIR (pirin)
- HSPB8 (heat shock protein family B (small) member 8)
- FOXO4 (forkhead box O4)
- PPP1R3C (protein phosphatase 1 regulatory subunit 3C)
- PRDX2 (peroxiredoxin 2)
- SELENOW (selenoprotein W)
- KDM5B (lysine demethylase 5B)
- PAK6 (p21 (RAC1) activated kinase 6)
- PALLD (palladin, cytoskeletal associated protein)
- TPD52L1 (TPD52 like 1)
- APOE (apolipoprotein E)
- SYNGR3 (synaptogyrin 3)
- LAMB2 (laminin subunit beta 2)
- NXN (nucleoredoxin)
- JAM3 (junctional adhesion molecule 3)
- MTSS1 (MTSS I-BAR domain containing 1)
- LRRFIP1 (LRR binding FLII interacting protein 1)
- RAB9A (RAB9A, member RAS oncogene family)
- BAMBI (BMP and activin membrane bound inhibitor)
- HMOX1 (heme oxygenase 1)
- NDRG1 (N-myc downstream regulated 1)
- ARG2 (arginase 2)
- MBNL2 (muscleblind like splicing regulator 2)
- PER1 (period circadian regulator 1)
- BIRC3 (baculoviral IAP repeat containing 3)
- QPRT (quinolinate phosphoribosyltransferase)
- SELE (selectin E)
- LAPTM4B (lysosomal protein transmembrane 4 beta)
- MT1M (metallothionein 1M)
- CDKN1A (cyclin dependent kinase inhibitor 1A)
- GADD45B (growth arrest and DNA damage inducible beta)
- RHOB (ras homolog family member B)
- PPBP (pro-platelet basic protein)
- CFD (complement factor D)
- ATP9A (ATPase phospholipid transporting 9A)
- MYCN (MYCN proto-oncogene, bHLH transcription factor)
- SPTBN1 (spectrin beta, non-erythrocytic 1)
- RASGRP1 (RAS guanyl releasing protein 1)
- PDGFC (platelet derived growth factor C)
- NUPR1 (nuclear protein 1, transcriptional regulator)
- SSBP2 (single stranded DNA binding protein 2)
- CD58 (CD58 molecule)
- DDR1 (discoidin domain receptor tyrosine kinase 1)
- GOLGA8A (golgin A8 family member A)
- SELENOP (selenoprotein P)
- IFITM1 (interferon induced transmembrane protein 1)
- ISG15 (ISG15 ubiquitin like modifier)
- PDIA5 (protein disulfide isomerase family A member 5)
- GSTM3 (glutathione S-transferase mu 3)
- FERMT2 (FERM domain containing kindlin 2)
- TBL1X (transducin beta like 1 X-linked)
- CLU (clusterin)
- ATF3 (activating transcription factor 3)

Down-regulated or lower (126):
ACSL5, ADD3, ALDH1A3, ASF1B, ATAD2, BLM, BRCA1, BUB3, CCNA2, CCND1, CD9, CDC25A, CDC45, CDC6, CDCA4, CDK1, CENPU, CEP55, CHEK2, CKS1B, DDX11, DDX3Y, DENND2D, DHFR, DKK1,
DNAJC9, DTL, DUSP6, DUT, ENC1, EREG, ETV5, EZH2, FABP5, FABP7, FAM3C, FANCG, FANCI, FEN1, FOSL1, FOXM1, G0S2, GALNT3, GINS1, GINS2, H2AX, HELLS, HJURP, HMGA1, HMGA2,
HMGB2, HNRNPAB, IGF2BP3, IL1R2, JADE2, KDM5D, KIF15, KIF18B, KPNA2, LGALS4, LIG1, LMNB2, LPAR1, LTF, MCM10, MCM2, MCM3, MCM4, MCM5, MCM6, MCM7, MELK, MKI67, MME, MSH2,
MYBL1, MYBL2, NASP, NCAPG2, NEMP1, NET1, NETO2, NRP1, NT5E, NUP85, OLFM4, PCLAF, PCNA, PDE4B, PHLDA1, PHLDA2, PLAU, PLK1, PLK4, POLE2, PRKDC, PRPF4, RAD51AP1, RANBP1, RFC3,
RFC4, RFC5, RRM1, RRM2, SERPINE1, SLC43A3, SMURF2, SPRY2, STEAP1, STX1A, TACC3, TGFBR2, THBS1, TK1, TLR4, TMPO, TOP2A, TRIP13, TUBB4B, TYMS, UBE2C, UBR7, UNG, USP1, VRK1,
ZWINT

Gene set: LJP005 HS578T 24H-trametinib-3.33
